Gene set: CPC006 HA1E 24H-pp-110-22.2
Species: Homo sapiens
Database: Enrichr library LINCS L1000 Chem Pert
Set type: genes differentially expressed after treatment with a drug or compound
Resource: https://clue.io/

Up-regulated or higher (134):
AAMDC, ABCE1, ACTL7A, ALOX5AP, ALPG, ANAPC5, AOX1, AP2B1, APAF1, APOF, APRT, ARHGAP6, ARHGEF17, AURKA, BTN3A2, CA3, CALCRL, CALD1, CAPN1, CAPN10, CASP10, CASP6, CAV2, CAV3, CD80,
CLCNKB, COMMD4, CTSE, CYTH1, DCSTAMP, DGKD, DNAH7, DNAJC16, DPT, DUSP7, ELP4, EPOR, ETF1, EXD3, FERMT2, FOSL1, FRS2, FUS, FZD9, GAL, GCM2, GFI1, GPATCH8, GPHN, GSAP,
GTF2H2B, HNRNPD, HSPA13, HUS1, IDH2, IFNW1, IL12A, IL13RA1, INHBE, INPP5D, INTS9, IPPK, IQCK, ITGB1BP1, ITPK1, JPH3, KAT2B, KBTBD11, KCNK1, KCNK15, KCNK7, KDM4A, KDR, KHSRP, KIAA0894,
KLHL27, LEPR, LOC145678, LRPAP1, MAB21L1, MAPRE3, MISP, MPZL1, MRPS12, NCR1, NHLRC2, NR0B1, NR0B2, NR2F1, NRSN2, NRTN, NTRK3, OCEL1, PAF1, PDE3B, PIP, PIP4K2A, PLA2G2E, PPFIBP2, PPIA,
PPP1CA, PRLH, PRMT1, PRMT8, PRNP, PRP4K, PRPH, PRR14, PSG3, PTCH1, PTMA, PTPRA, QKI, SIGLEC8, SPICE1, SYNRG, TAF6, TALDO1, TANC2, TAPBPL, TBC1D31, TCF12, TCP10L3, TCP11L1, TCTA,
TGM2, TM9SF1, TNK2, TRBV10-2, UBL4A, VAMP1, WSB1, ZWILCH, ZWINT

Down-regulated or lower (188):
ABCB6, ABCG1, ABHD2, ADCY2, ADH1B, ADH5, ADRA1A, ADSS2, AFF3, AGBL2, AGFG2, AIMP2, AKT1, ALOX15B, AMZ2, ANKH, ANKRA2, ANXA11, AP1M2, AP3D1, APC, APC2, ARHGAP28, ARHGAP29, ARHGEF2,
ARPC4, ARRB2, ASB9, ASPH, ATF7IP, ATP4A, ATP5MJ, ATP6V1D, BARX2, BATF, BBX, BCLAF1, BGN, BLZF1, BPI, BRAP, BRINP3, BTC, BTN2A2, BUB1, BZW1, C11orf71, CA12, CADM1, CADM3,
CAND1, CARMIL1, CBFA2T2, CCDC59, CCL8, CCND3, CDC14B, CDC23, CDC40, CDC73, CDH15, CDK17, CDKL1, CDKN2D, CEACAM21, CENPM, CFLAR, CHEK1, CHRNA3, CHRNA9, CHST3, CIB2, CLDN7, CLTA, COASY,
COLGALT2, COPZ2, CORIN, CPNE6, CPS1, CPS1-IT1, CROCC, CRYZL1, CTBS, CTDP1, CTDSP1, CYLD, CYP2A6, DCK, DCTN6, DEPDC5, DFFB, DICER1, DNAJC12, DNAJC4, DNPH1, DPP4, DPP6, DRAM1, DSG2,
DYNLL1, DYNLT1, DYRK1B, E2F4, EDDM3B, EDEM3, EIF2B2, EIF3M, EIF5B, ENTPD1, EP400, EPS8L2, ERAL1, ERAP1, ESRRA, ESS2, ETS2, ETV3, ETV6, EXOC2, EXOC6B, EXOSC5, EXT2, F11R, FADS3,
FAIM, FAM86C1P, FDFT1, FGF5, FLOT1, FNBP1, FOXO1, FUS, GADD45B, GATA3, GFRA2, GGA1, GGTLC2, GINS1, GJB5, GLRX3, GMNN, GORASP2, GPATCH2L, GPC4, GRN, HADHA, HCG4, HFE, HLA-B,
HMGCS1, HPX, KLHL21, KXD1, LCOR, LDAH, LRRC15, MNAT1, MPIG6B, NAXD, NKAPD1, NOP14-AS1, NOTCH1, NQO1, PNKP, PPP1R14B, PSMD9, PTK2B, PXN, R3HDM4, REX1BD, RFC2, SH3BP5, SINHCAF, SLC2A6,
SLC5A6, SPDL1, SSBP2, STIMATE, TENT4A, THAP11, TIGAR, TMEM109, TNIP1, UBE3C, VCAN, YJU2, ZNF443
